Organism: Homo sapiens
Source: Enrichr library LINCS L1000 Chem Pert
Set type: genes differentially expressed after treatment with a drug or compound
Resource: https://clue.io/

Up-regulated or higher (2):
- CES1 (carboxylesterase 1)
- GADD45B (growth arrest and DNA damage inducible beta)

Down-regulated or lower (10):
- ABCC5 (ATP binding cassette subfamily C member 5)
- ANPEP (alanyl aminopeptidase, membrane)
- CA1 (carbonic anhydrase 1)
- CEACAM5 (CEA cell adhesion molecule 5)
- CLCA4 (chloride channel accessory 4)
- CST1 (cystatin SN)
- FSCN1 (fascin actin-bundling protein 1)
- PTGS2 (prostaglandin-endoperoxide synthase 2)
- RBP1 (retinol binding protein 1)
- RNASE1 (ribonuclease A family member 1, pancreatic)

Set: LJP009 A549 24H-dabrafenib-10
